Gene set: CPC015 A549 24H-scriptaid-10.0
Species: Homo sapiens
Database: Enrichr library LINCS L1000 Chem Pert
Set type: genes differentially expressed after treatment with a drug or compound
Resource: https://clue.io/

Up-regulated or higher (80):
IRS4 ETV2 ELP4 GHR P4HA2 CA5BP1 EI24 MAP3K4 TAF1A RTN3 SNX6 AAGAB ZNF91 LMO4 TCP10L3 NFIB ERBB3 IFT22 BCL7C ALG8 CDS2 NRG1 C1QL1 PTBP2 STUM
BMP3 FRS2 KLHL35 NOTCH1 ODR4 PBX1 RASA1 CCNA1 HNRNPL TRIM2 CCNA2 ANKRA2 BBIP1 XK CCNB1 LSM14A AOX1 NRF1 CEP72 CCKBR CEP104 C1QA GOLGA1 CA6 NEU2
BHMT2 ANKRD26 CBX1 ARHGDIA SOS2 PMEPA1 BABAM2 PNP APOOL COL6A3 EPS8L1 CLASP2 ZNF862 HBS1L RAD50 CDKN2A GTF2H3 RAB3GAP2 PTMA KIAA0753 DSTNP2 H2AX CASQ2 IL13RA1 GK
CACNA1D P4HTM HAB1 APBB2 CCND2

Down-regulated or lower (139):
- AASDHPPT (aminoadipate-semialdehyde dehydrogenase-phosphopantetheinyl transferase)
- AASS (aminoadipate-semialdehyde synthase)
- ABCC6 (ATP binding cassette subfamily C member 6)
- ABL2 (ABL proto-oncogene 2, non-receptor tyrosine kinase)
- ACTN4 (actinin alpha 4)
- ACTR5 (actin related protein 5)
- ACVR1 (activin A receptor type 1)
- ADAMTS9 (ADAM metallopeptidase with thrombospondin type 1 motif 9)
- ADM (adrenomedullin)
- AIMP2 (aminoacyl tRNA synthetase complex interacting multifunctional protein 2)
- AKT1 (AKT serine/threonine kinase 1)
- ALDOA (aldolase, fructose-bisphosphate A)
- ALX3 (ALX homeobox 3)
- AMACR (alpha-methylacyl-CoA racemase)
- AMIGO2 (adhesion molecule with Ig like domain 2)
- ANK2 (ankyrin 2)
- AOX1 (aldehyde oxidase 1)
- AP1M2 (adaptor related protein complex 1 subunit mu 2)
- APBB2 (amyloid beta precursor protein binding family B member 2)
- AQP1 (aquaporin 1 (Colton blood group))
- ARAP2 (ArfGAP with RhoGAP domain, ankyrin repeat and PH domain 2)
- ARHGAP25 (Rho GTPase activating protein 25)
- ARL3 (ARF like GTPase 3)
- ASCL1 (achaete-scute family bHLH transcription factor 1)
- ASIC2 (acid sensing ion channel subunit 2)
- ASPH (aspartate beta-hydroxylase)
- ASPHD1 (aspartate beta-hydroxylase domain containing 1)
- ATG4B (autophagy related 4B cysteine peptidase)
- ATP5MJ (ATP synthase membrane subunit j)
- ATP6V1D (ATPase H+ transporting V1 subunit D)
- B3GALT1 (beta-1,3-galactosyltransferase 1)
- BBIP1 (BBSome interacting protein 1)
- BBLN (bublin coiled coil protein)
- BCLAF1 (BCL2 associated transcription factor 1)
- BCR (BCR activator of RhoGEF and GTPase)
- BHLHE40 (basic helix-loop-helix family member e40)
- BICD2 (BICD cargo adaptor 2)
- BLCAP (BLCAP apoptosis inducing factor)
- BMP6 (bone morphogenetic protein 6)
- BNC2 (basonuclin zinc finger protein 2)
- CACNA1I (calcium voltage-gated channel subunit alpha1 I)
- CAND1 (cullin associated and neddylation dissociated 1)
- CAND2 (cullin associated and neddylation dissociated 2 (putative))
- CCL5 (C-C motif chemokine ligand 5)
- CD81 (CD81 molecule)
- CDHR1 (cadherin related family member 1)
- CDKN2D (cyclin dependent kinase inhibitor 2D)
- CHD3 (chromodomain helicase DNA binding protein 3)
- CHIC2 (cysteine rich hydrophobic domain 2)
- CHL1 (cell adhesion molecule L1 like)
- CHRNA4 (cholinergic receptor nicotinic alpha 4 subunit)
- CLEC1B (C-type lectin domain family 1 member B)
- CLN3 (CLN3 lysosomal/endosomal transmembrane protein, battenin)
- CNOT7 (CCR4-NOT transcription complex subunit 7)
- COPS8 (COP9 signalosome subunit 8)
- COPZ1 (coat protein complex I subunit zeta 1)
- CRB1 (crumbs cell polarity complex component 1)
- CSNK1G1 (casein kinase 1 gamma 1)
- CTAG2 (cancer/testis antigen 2)
- DAXX (death domain associated protein)
- DDR1 (discoidin domain receptor tyrosine kinase 1)
- DENR (density regulated re-initiation and release factor)
- DIRAS3 (DIRAS family GTPase 3)
- DMAC2L (distal membrane arm assembly component 2 like)
- DNAJC4 (DnaJ heat shock protein family (Hsp40) member C4)
- DSP (desmoplakin)
- EHMT1 (euchromatic histone lysine methyltransferase 1)
- EIF1AX (eukaryotic translation initiation factor 1A X-linked)
- EIF4A1 (eukaryotic translation initiation factor 4A1)
- ELF4 (E74 like ETS transcription factor 4)
- ELK4 (ETS transcription factor ELK4)
- EML3 (EMAP like 3)
- EMX1 (empty spiracles homeobox 1)
- EP300 (EP300 lysine acetyltransferase)
- EPHB1 (EPH receptor B1)
- ERGIC3 (ERGIC and golgi 3)
- ERLIN1 (ER lipid raft associated 1)
- ESR1 (estrogen receptor 1)
- EYA2 (EYA transcriptional coactivator and phosphatase 2)
- FAM149A (family with sequence similarity 149 member A)
- FBXO11 (F-box protein 11)
- FERMT2 (FERM domain containing kindlin 2)
- FOXF1 (forkhead box F1)
- FUBP1 (far upstream element binding protein 1)
- GABRR2 (gamma-aminobutyric acid type A receptor subunit rho2)
- GALE (UDP-galactose-4-epimerase)
- GAPDH (glyceraldehyde-3-phosphate dehydrogenase)
- GART (phosphoribosylglycinamide formyltransferase, phosphoribosylglycinamide synthetase, phosphoribosylaminoimidazole synthetase)
- GATA3 (GATA binding protein 3)
- GFI1B (growth factor independent 1B transcriptional repressor)
- GMIP (GEM interacting protein)
- GNA11 (G protein subunit alpha 11)
- GRID2 (glutamate ionotropic receptor delta type subunit 2)
- GYS1 (glycogen synthase 1)
- HADH (hydroxyacyl-CoA dehydrogenase)
- HAX1 (HCLS1 associated protein X-1)
- HBB (hemoglobin subunit beta)
- HIP1R (huntingtin interacting protein 1 related)
- ICA1 (islet cell autoantigen 1)
- IPO9 (importin 9)
- JMJD6 (jumonji domain containing 6, arginine demethylase and lysine hydroxylase)
- JPT2 (Jupiter microtubule associated homolog 2)
- KCND3 (potassium voltage-gated channel subfamily D member 3)
- LINC00574 (long independently transcribed non-coding RNA 574)
- LINC01565 (long independently transcribed non-coding RNA 1565)
- METTL4 (methyltransferase 4, N6-adenosine)
- MISP (mitotic spindle positioning)
- MTDH (metadherin)
- MYL9 (myosin light chain 9)
- MYO1F (myosin IF)
- NCKAP1 (NCK associated protein 1)
- NIPSNAP1 (nipsnap homolog 1)
- NOC2L (NOC2 like nucleolar associated transcriptional repressor)
- NPC1 (NPC intracellular cholesterol transporter 1)
- NUP98 (nucleoporin 98 and 96 precursor)
- PIGB (phosphatidylinositol glycan anchor biosynthesis class B)
- PLSCR1 (phospholipid scramblase 1)
- POLD4 (DNA polymerase delta 4, accessory subunit)
- POP4 (POP4 ribonuclease P/MRP subunit)
- RAB11B (RAB11B, member RAS oncogene family)
- RAB21 (RAB21, member RAS oncogene family)
- RBM6 (RNA binding motif protein 6)
- RFX5 (regulatory factor X5)
- RPAP1 (RNA polymerase II associated protein 1)
- SH3BP5 (SH3 domain binding protein 5)
- SKIC2 (SKI2 subunit of superkiller complex)
- SLC25A16 (solute carrier family 25 member 16)
- SLC25A46 (solute carrier family 25 member 46)
- SMNDC1 (survival motor neuron domain containing 1)
- TIMM17B (translocase of inner mitochondrial membrane 17B)
- TMCO1 (transmembrane and coiled-coil domains 1)
- TMEM258 (transmembrane protein 258)
- TOP2A (DNA topoisomerase II alpha)
- UBE2L6 (ubiquitin conjugating enzyme E2 L6)
- UBE3B (ubiquitin protein ligase E3B)
- USP14 (ubiquitin specific peptidase 14)
- UTP25 (UTP25 small subunit processome component)
- XBP1 (X-box binding protein 1)
- ZDHHC6 (zDHHC palmitoyltransferase 6)
